Organism: Homo sapiens
Source: Enrichr library LINCS L1000 Chem Pert
Set type: genes differentially expressed after treatment with a drug or compound
Resource: https://clue.io/

Up-regulated or higher (60):
B9D2 NR3C1 ERG NPAS1 ID4 PROM1 PNLIPRP2 AGER JUN NR3C2 PTPRC EBF2 CDC14B NR2E3 ZNF10 ICAM2 ZWILCH IER3IP1 ACADL BEX4 CAPN10 KIF1C DTX2 IFNW1 ATP2B1
ID3 PTMA HNRNPA3 HLA-DRA ELAVL1 ICA1 TCF12 MRPL24 PHC1 ENPP1 BAHCC1 CDT1 DPT PRPSAP2 C1orf56 TBC1D1 PAX8 PVR CACNG4 ALDH3A2 WSB1 TAF4 ITCH GRK6 PPFIBP2
SNAP25 PRRC2A NPY PGRMC1 CACNG5 EPS8L2 FAXDC2 DMWD IL22RA1 APMAP

Down-regulated or lower (119):
ABCC6 ACTL7A ADAM23 ADRA1A AFM AGK AKAP10 AKT3 ALOX12 ARID5B ARL1 ASTN1 ATG12 ATIC ATP2C1 ATP6V1D ATRX ATXN7L1 AUH BABAM2 BACH1 BCAT2 BECN1 BLNK BLOC1S1
BMP7 BNC2 BSPRY C12orf43 C2CD2 C8A CALM1 CASP3 CBR3 CCDC144A CCDC40 CD84 CDC25B CENPM CEP83 CHD9 CHIC2 CHRNA5 CLEC4M CNOT4 COL9A2 COPB2 CROCC CSPP1 CTF1
CTSD CTSE CTSH CYLD DBP DDB2 DMAC2L DUSP3 DYRK1B EDNRB EED EGFR EHBP1 EIF2B1 EML3 FAM13A FKBP4 FN1 FTCD GBE1 GEMIN8 GOLGA2 GPR161 GPR65 GPX7
HADHB HAND2 HEMK1 HESX1 HNRNPH2 HPRT1 HRK HROB ICAM1 ICAM3 INPP1 JADE2 JMJD6 KIT KLF9 KLHL21 LHX1 LSM14A LYRM1 MAP3K4 MNAT1 MTERF3 MYL9 NNT NPEPL1
OXA1L OXCT1 PLAAT1 PLS1 PTPN6 PVRIG SCP2 SHB SLC75A1 SMC1A SMNDC1 SNHG20 SORBS3 TASOR2 TIMP2 USP14 VAPB ZNF451 ZNF586

Set: CPC014 VCAP 6H-BRD-U51951544-10.0
